Gene set: K562 G007-LK 10UM 24H
Species: Homo sapiens
Database: Enrichr library Sciplex Drug Perturbation Signatures 2025
Set type: genes differentially expressed after treatment with a drug or compound
Resource: https://jaspar.elixir.no/

Up-regulated or higher (500):
AACS, AAK1, ABL1, ACER3, ACSL4, ADAMTS14, ADAR, ADCY8, ADD1, AGTPBP1, AIG1, AKAP11, ANKH, AP2B1, AP3M1, APTX, ARHGAP11B, ARHGAP12, ARHGAP21, ARHGAP24, ARID3A, ARID4B, ARL15, ARL5B, ASCC1,
ASH1L, ASH2L, ATAD2, ATF6, ATG5, ATG7, ATIC, ATP5F1A, ATP6V0A1, AURKAIP1, BCAS3, BCAT2, BCR, BDP1, BLM, BLVRB, BRD4, BTBD1, CAB39, CALR, CALU, CAMTA1, CAPN1, CARD11, CCNF,
CCT2, CCT4, CD55, CD81, CDC37, CDC42BPA, CDC45, CDCA2, CDK13, CDK19, CDK6, CENPP, CEP57L1, CEP85, CEP89, CES2, CFLAR, CHAF1A, CHD6, CKAP2, CLCN5, CLIC2, CLSPN, CMSS1, CMTM4,
CNOT6, CNTNAP2, COMMD1, COPS6, CTNNAL1, CTSH, CUX1, CYRIB, DCAKD, DDX17, DDX23, DDX56, DEK, DENND5B, DET1, DGLUCY, DHX30, DHX9, DIAPH1, DIPK1A, DLG1, DLGAP3, DNA2, DNAH14, DNAJB14,
DNAJC1, DNAJC11, DNAJC16, DNAJC6, DNAJC7, DNM2, DNPEP, DOCK8, DST, DTL, DYM, DYNC1H1, E2F7, EEF2K, EFR3A, EIF3B, EIF3I, EIF3L, EIF5, ELOVL5, EMC3, ENO1, EPB41, EPM2AIP1, EPN2,
ERAP1, ERI3, ESRRB, ESYT2, ETFDH, EXD3, EYA3, FAF1, FAF2, FAM133B, FAM78A, FANCA, FANCI, FBXL20, FBXO11, FBXO17, FBXO42, FBXW7, FDFT1, FGD6, FKBP5, FLNA, FLVCR1, FNBP1, FNDC3B,
FOSL1, FOXK1, FOXK2, FYN, G3BP2, GALNT1, GALNT15, GAPDH, GGA1, GLG1, GMNN, GNAQ, GNB1, GNPDA1, GOSR1, GSR, GSTP1, HACL2, HADHA, HAT1, HBA2, HBG1, HBG2, HDLBP, HEATR5A,
HELZ, HERC1, HIP1, HLCS, HMGCS1, HNRNPA1, HNRNPAB, HNRNPF, HNRNPUL1, HP1BP3, HSPA9, IGSF1, IMPDH1, IMPDH2, INPP5B, INTS7, INTS9, IPO9, ITFG1, ITGA5, IWS1, KATNBL1, KDM3B, KDM4C, KHDC4,
KIF13A, KIF2A, KIF2C, KLC4, KLHDC10, KMT2A, KMT2C, KPNB1, LARP4, LATS1, LDLR, LETM1, LIAS, LMNA, LOC112694756, LRIG1, LRPPRC, LRRFIP2, LTBP4, LUC7L2, LUC7L3, LY6E, LYPLA1, MACC1, MACO1,
MANBA, MAP2K5, MAP3K5, MARK2, MBOAT2, MBOAT7, MBTD1, MED12, MED14, MED23, MEF2C, MEIOB, METTL8, MON2, MPRIP, MPZL1, MRPS23, MRTFA, MTF2, MTR, MUSK, MYB, MYO3B, MZT2A, NADK,
NAPEPLD, NCKAP1, NEK1, NFATC2, NFE2L2, NFIB, NFYC, NIPSNAP2, NOL10, NOP14, NPAT, NPHP4, NPLOC4, NRDC, NUCB1, NUP214, NVL, OSTF1, OXSR1, P2RX1, P4HA1, PAAF1, PAK1IP1, PANK2, PAPSS1,
PARD3B, PARG, PARP4, PDE3B, PDE8A, PDIA3, PDLIM5, PGK1, PHF19, PHF21A, PHF8, PHLPP2, PHTF2, PHYKPL, PIEZO1, PIF1, PIK3CB, PKD1, PKM, PKN1, PKP4, PMEPA1, PMM2, PNPT1, POLE,
POLR1D, POM121C, POU6F2, PPA2, PPIA, PPM1H, PPP1R12B, PPP4R3B, PPP6R2, PPP6R3, PRAME, PRKCI, PRKDC, PRPF8, PRPSAP1, PRR11, PRRC2C, PSMA1, PSMB7, PSMD1, PSMD14, PTBP3, PTDSS1, PTPN1, PUM3,
QKI, QPRT, R3HCC1L, R3HDM4, RAB11FIP1, RAB27A, RAD18, RAP1A, RAP1B, RAVER2, RB1CC1, RBM15, RBM20, RBM25, RBM26, RBM6, RBMX, RCOR3, RCSD1, RDH13, REV3L, RFC3, RFX7, RIPK1, RLF,
RNASE1, RNF115, RNF157, RNF168, RNF24, ROCK1, RORA, RPL11, RPL12, RPL19, RPL23, RPLP2, RPN1, RPRD2, RPS11, RPS16, RPS2, RSBN1, RYBP, S100PBP, SCAF1, SCAI, SCD, SCMH1, SCN9A,
SEC31A, SEPTIN6, SEPTIN7, SET, SF3A3, SF3B3, SH3BGRL, SHPRH, SHQ1, SKA2, SLC25A23, SLC27A2, SLC30A9, SLC35E1, SLC39A11, SLC39A7, SLC44A5, SLC6A4, SLC7A5, SMC6, SMG6, SMG7, SMIM44, SMURF2, SMYD3,
SNRNP70, SNRPA1, SNW1, SNX29, SNX9, SORCS1, SORD, SPIDR, SPOPL, SPRED2, SPTBN1, SQLE, SSBP2, SSR1, SSR2, ST3GAL2, ST7L, STAT5B, STRBP, SUCLG2, SUMO2, SUPT3H, SUSD6, SYCP2L, SYK,
TAF1, TAPT1, TARS1, TBC1D5, TCF12, TFCP2, TFDP2, TGFB1, THADA, THRAP3, TIMP1, TM9SF4, TMEM161A, TMEM164, TMEM245, TMEM263, TMEM59, TMOD3, TMX1, TNRC18, TOP2A, TPST2, TRA2A, TRAK1, TRIB3,
TRIM33, TRMT2B, TRRAP, TSC22D2, TSLIG1, TTLL10, TULP3, TUSC3, TYW1, UBAP2, UBE2D3, UBE4A, UBL4A, UBQLN1, UFD1, UGGT2, USP3, USP37, USP4, USP54, UXS1, VCPIP1, VPS13B, VPS29, VPS39,
VPS41, WAPL, WARS1, WDHD1, WDR4, WDR59, WDR70, XPO1, XPO5, XRCC5, YARS1, YIF1B, YTHDF2, YWHAG, ZCCHC7, ZFPM2, ZMYM4, ZMYND8, ZNF106, ZNF148, ZNF292, ZNF33A, ZNF367, ZNF451, ZRANB3

Down-regulated or lower (499):
ABHD18 ABHD5 ACIN1 ADAM10 ADARB1 ADGRB3 ADGRE5 ADGRV1 AKAP8 AKAP8L AKAP9 AKIRIN1 ALDH1A1 ALDH1A2 ALG8 ANKRD10 ANKRD17 ANO6 ANP32B ANTXR2 ANXA2 AP3B1 ARB2A ARID1B ARID3B
ARIH1 ASPH ASPM ASXL1 ATF7IP2 ATG14 ATP11A ATP1B3 ATP2A2 ATP5MC3 ATP5MG BACH2 BICRAL BIRC6 BLTP3B BMP2K BRIP1 BST2 BZW2 CAMK2G CAP1 CAPRIN1 CARS1 CASS4 CBFA2T2
CCAR1 CCDC57 CCNI CCNY CCT7 CD2AP CD58 CDC14A CDC50A CDC73 CDK12 CDKAL1 CDR2 CDYL CENPC CENPE CEP104 CEP350 CEP85L CERT1 CFAP20DC CFH CHD1 CHD4 CNKSR3
CNOT4 COMMD10 COPG2 CORO1C CORO2A CPED1 CR1L CREB3L1 CREB3L2 CREBBP CRK CRTC1 CSE1L CTBP2 CTNND1 CUL3 DCAF10 DCP2 DDX10 DDX54 DDX6 DENND4A DENND4C DGCR2 DHX15
DMTF1 DNAAF5 DNAJC9 DPM1 DPP8 DTNBP1 DYNC1LI2 ECPAS EEF2 EIF1 EIF2AK3 EIF2S3 EIF4EBP2 EIF4G1 EIF4G3 ELF2 ELOF1 ELOVL6 EMID1 ENOPH1 EPB41L2 EPB41L5 ERC1 ERP44 ESRRA
ETFA ETV6 EVI5 EWSR1 EXOC6 EZH2 F8 FAM120A FAM13A FAM168B FAM222B FANCD2 FASTKD1 FBXL17 FCHSD2 FHIT FOXO3 FRS2 FRYL FUS GABRE GANAB GATAD2B GCLM GCN1
GDNF GGNBP2 GLB1 GLCCI1 GLUL GNAS GOLGA4 GON4L GPATCH8 GPBP1L1 GPC5 GRAMD1A GRIN2D GSTK1 GTF2H1 GYPE H2BC8 H3-3B H4C8 HADHB HCFC1 HDAC8 HERC4 HNRNPA2B1 HNRNPC
HPS1 HSP90AA1 HSPG2 ICE1 IGF2BP2 IGF2R IMMP2L INTS6 INVS IP6K2 IPO7 ITCH ITPR1 ITSN2 JMJD1C KDM2A KDM4B KHDRBS1 KIAA1958 KIDINS220 KIF1B KIF24 KIFC3 KNOP1 KPNA3
KPNA4 KRI1 KRT8 L2HGDH LAMB1 LARP1 LARS1 LBR LCORL LIMS1 LIN54 LLGL2 LRBA LSM12 LTBP1 MACF1 MAD1L1 MAML2 MAN2A1 MAP3K20 MAPK1 MAPK14 MARCHF3 MARCHF6 MARK3
MAST2 MCM9 MCU MED13 MED13L MED15 MEIS2 MGA MICU1 MITF MLEC MMAB MRPL13 MSN MTCH2 MTCL2 MTDH MTHFR MTMR3 MVD MYH9 MYL6 MYO16 MYO18B MYO1D
MYO9B NAP1L1 NCAPG NCOA7 NCOR2 NDFIP1 NEBL NEDD4L NEK7 NFATC3 NIBAN1 NIPSNAP1 NMU NOL4L NR2C2 NR3C1 NUDC NUMB NUP160 OSBPL8 OSBPL9 OXCT1 OXR1 PACS1 PARD6B
PARK7 PARVB PCBP2 PCMT1 PCNX4 PDE4DIP PDHX PDIA5 PHTF1 PIBF1 PICALM PIGU PKN3 PLCB1 PLEC PLEKHM2 PLIN3 PNN POLR1A POLR1B POU2F1 PPARD PPFIA1 PPIL2 PPP1R9B
PPP2R5C PRKAA1 PRKAR1B PRKAR2B PRKCA PRKCB PRKCSH PRKX PRMT9 PROC PRRC2B PSMD2 PTK2 PTK2B PTPN7 PUS7L PXDN R3HDM2 RAB28 RAB3GAP2 RABGAP1L RAD23B RAD54L2 RAI14 RALGAPB
RANBP2 RBM12B RBM28 RBM33 RCC1 RCL1 RDX RELN RERE REV1 RHOA RICTOR RIPOR3 RNF111 RNF121 RNF138 RNF145 RNF213 RNMT RNPS1 RPL28 RPL30 RPL37 RPL38 RPL7A
RPL9 RPLP0 RPS12 RPS18 RPS19 RPS29 RPS5 RPS6KA3 RPS6KA5 RPS8 RPSA RREB1 RSF1 RTN4 RUFY2 RUNX1 SAFB2 SAMD4A SAMD8 SAP130 SBF2 SCAF8 SEC24B SEC61A1 SEPTIN9
SERPINB6 SETD2 SETD5 SGMS1 SHOC2 SIN3A SLC16A1 SLC20A2 SLC25A17 SLC25A37 SLC2A3 SLC33A1 SLC35E2B SLC6A6 SLCO2B1 SMAD3 SMAP2 SMARCC1 SMC4 SND1 SOAT1 SON SORT1 SOS1 SOX5
SOX6 SPATS2 SPOP SREK1 SRPK1 SRPK2 SRSF4 SSH2 ST13 ST3GAL3 ST6GAL1 STK40 STRIP2 STRN3 STXBP4 STXBP5 SUCLA2 SUMF1 SUPT6H SYNGAP1 SYNJ2 TAB2 TAC4 TAOK1 TAOK3
TASP1 TBC1D22A TBC1D22B TBCA TBCE TBL1XR1 TCAIM TERF2 TET1 TLK1 TM7SF3 TMEM120B TMEM131 TMEM217 TMEM87A TMEM87B TNFAIP8 TNIK TNPO2 TNPO3 TPP2 TPX2 TRIM11 TRIM24 TRIM27
TRIP12 TRPC4AP TTBK2 TTC1 TTC7B TUBD1 TXNIP TXNRD1 UBA6 UBAC1 UBC UBE2G2 UBE2K UBXN2A UEVLD UNC45A USP15 USP24 USP32 USP34 USP48 UTP4 VCF1 VCL VKORC1L1
VRK1 VWDE WDR26 WDR44 WNK1 WSB1 WWC2 XPR1 XRN2 YES1 YWHAE ZBTB35 ZBTB44 ZEB2 ZFAND3 ZMIZ1 ZNF121 ZNF146 ZNF280B ZNF3 ZNF407 ZNF586 ZNF627 ZNF655
